# Microcystin-LR-0.07 uM in DMSO-Rat-Primary rat hepatocytes-0.67d

Organism: Rattus norvegicus
Source: Enrichr library DrugMatrix
Set type: genes differentially expressed in rat or human cells and tissues after a compound
Resource: https://ntp.niehs.nih.gov/drugmatrix/

Up-regulated or higher (309):
Abhd2 Acsl4 Acta1 Adm Adss2 Akr1a1 Alb Ammecr1l Ankrd13c Anxa2 Anxa5 Ap2m1 Apoa2 Arf4 Arih1 Arl2bp Arl6ip5 Arl8b Armc10 Atf3 Atp6ap2 Atp6v0b Bag2 Bag3 Bmp1
Brd2 Btf3 Btg2 Bzw1 Canx Carhsp1 Casp4 Cav1 Cavin3 Ccdc47 Ccl2 Ccn2 Ccng1 Ccnl1 Cd44 Cd63 Cdipt Cdkn1a Cdr2 Chac1 Chmp5 Chordc1 Chtopl1 Ciao2b Cib1
Clic4 Clp1 Clu Cmpk1 Cnot10 Cnppd1 Col4a1 Cstb Cxcl1 Cxcl10 Cycs Cyp1a2 Dazap1 Ddx21 Ddx50 Ddx54 Dennd5a Depp1 Diaph1 Dio3 Dlat Dnajb9 Dnajc8 Dohh Dot1l
Dsp Dusp2 Dusp5 Dync1i2 Eef1b2 Eef1e1 Eif2s1 Eif2s2 Eif3g Eif4a1 Eif4e2 Emc10 Emc3 Enc1 Etf1 Ets2 Ewsr1 Fabp1 Fads3 Fermt2 Fetub Fhl2 Fip1l1 Flna Fmo5
Fos Fosl1 Gadd45a Gar1 Gars1 Gem Glmp Glod5 Glrx3 Gpbp1 Gpnmb Gspt1 Gtpbp2 H1f0 Hadhb Hbs1l Herpud1 Hip1r HIST1H4B Hmox1 Hnrnpk Hspb8 Id3 Ier2 Ifrd1
Ints13 Isg20l1 Itgav Itgb1 Itpkc Jun Junb Kcna2 Klc1 Klf4 Klf6 Lcn2 Ldhal1 Lgals3 Litaf LOC100912041 Lrrfip1 Lrrfip2 Lsm14a Lypla2 Maml3 Manba Map2k1 Mapk6 Mgat4b
Mthfd2 Mtmr2 Myadm Myc Myh9 Myl11 Ndel1 Ndrg1 Nedd4l Nlgn2 Nob1 Nop58 Nploc4 Npm1 Nsun2 Odc1 Oser1 Osgin1 Pck1 Pdlim5 Pdrg1 Pecr Pelo Pfdn2 Pgam1
Pgap6 Phb2 Pitpnb Pitrm1 Plat Plekhb2 Plk2 Pmm2 Pmp22 Pmpca Ppdpf Ppif Ppp1r15a Ppp2cb Prelid1 Prpf39 Prps1 Prr13 Psma5 Psmb4 Psmc2 Psmc4 Psmd4 Pts Pum3
Pvr Rab11a Rab11fip5 Rab5a Rab5if Ran Rbbp6 Rbis Rbm39 Rbm8a Rexo2 RGD1563521 Rhoc Rnf10 Rnps1 Rpl10 Rpl12 Rpl23 Rpl39 Rps19 Rps20 Rps6 Rpsa Rras2 Rsad2
Rsrc2 Rtcb Rybp S100a16 Sars1 Sdcbp Sec23b Septin2 Serpina3c Serpinb9 Sert1 Sertad1 Sfpq Slc2a1 Slc38a2 Slc3a2 Smox Sms Snrpb Snw1 Snx5 Sparc Srxn1 Stbd1 Stk10
Stx6 Sult1e1 Tagln2 Tceal9 Tcp1 Tes Tfrc Timm10 Tjap1 Tjp2 Tmed10 Tmem11 Tmem39a Tmem43 Tmod3 Tnfaip1 Tpm4 Trim27 Trim28 Tsku Ttc1 Tuba1b Uba2 Ubald1 Ube2b
Ube2f Ube2g2 Ube2j1 Ube2j2 Ube2z Ubqln1 Ugdh UGT1A6 Urgcp Use1 Usp14 Vangl1 Vdac2 Vdac3 Vegfa Vps72 Wdr1 Wdr12 Wdr77 Yars1 Ybx3 Yipf5 Yrdc Zc3h15-ps3 Zeb1
Zfp219 Zfp330 Zfp36 Zfp36l1 Zfp36l2 Zfp598 Zfp638 Zfp868 Zwint

Down-regulated or lower (291):
Abcb11, Acaa2, Acadl, Adh1c, Adi1, Adora3, Adtrp, Agrn, Ak3, Akr1c14, Akr7a3, Alad, Alcam, Aldh3a2, Ang, Aox1, Apoa1, Apoc1, Asgr1, Atp5f1a, Atp5f1c, Atp5mc2, Atp5mc3, Atp5pb, Atp5po,
Baat, Bcap31, Bkgd, Bnip3l, Bola1, C13h1orf115, C18h18orf32, C1s, C4bpa, C4bpb, C9, Ca3, Cd14, Cd1d1, Cd302, Cdc42, Cdh17, Ces1c, Cfi, Cfl1, Churc1, Cideb, Cisd1, Cisd3, Cnot8,
Cnp, Col18a1, Comt, Cops6, Cops9, Copz1, Cox17, Cp, Cpb2, Cpd, Cpn1, Cpne3, Creg1, Ctsc, Cuta, Cxcl9, Cxxc5, Cyb5a, Cyp2c22, Cyp2c6, Cyp3a18, Cyp51, Dars1, Dnase2b, Dnpep,
Dpp4, Dstn, Ebpl, Echs1, Eci3, Egln1, Ei24, Eif3h, Enpp3, Epcam, Ephx1, Esd, Exosc4, Fads1, Fgb, Fkbp11, Fth1, G0s2, Gadd45gip1, Gbe1, Gc, Gclc, Gda, Gldc, Glyatl2,
Grhpr, Gsta2, Gstm1, Gsta3, Gstp1, Hacd2, Hadh, Hcfc1r1, Hmgn1, Hmgn3, Hp, Hprt1, Hrg, Hsd17b6, HSD3B, Hspa5, Hspe1, Iah1, Insig2, Itih3, Itm2c, Jtb, Kgd4, Khk, Krcc1, Lamp1,
Lamp2, Lamtor4, Lcat, Ldha, Lhpp, Lias, Lman1, LOC100910973, LOC120101643, Lurap1l, Lyplal1, Mal2, Map2k5, Mcee, Mecp2, Mgat1, Mgmt, Mgst1, Micos10, Mif, Mpc1, Mpnd, Mpst, Mrpl11, Mrpl16,
Mrpl17, Mrpl18, Mrpl30, Mrpl41, Mrps12, Mrps16, Mrps25, Mrps30, Mrps33, Mrps5, Msrb1, Mtarc2, Ndufa3, Ndufb10, Ndufb5, Ndufb7, Ndufb8, Nedd4, Nedd8, Nfe2l2, Ninj1, Nipsnap1, Nipsnap3a, Nme2, Nme3,
Nrep, Nsdhl, Nupr1, Orm1, P4hb, Pacc1, Pah, Park7, Pbld1, Pcbp1, Pdcd6ip, Pdia3, Pdlim1, Perp, Pgap2, Pgk1, Pgrmc1, Pigr, Plbd2, Pmvk, Pon1, Popdc2, Ppa1, Prdx2, Psma1,
Psma2, Psma4, Psma6, Psmb10, Psmb9, Psmd6, Psme1, Psme2, Psme3, Psmg1, Ptgr1, Rab17, Rab29, Rarres2, Rbbp7, RGD1561181, RGD1564906, RGD1565157, Rnf128, Rnf130, Rnls, Rpl29, Rpl6, Rps10, Rps11,
Samm50, Sc5d, Sdf2l1, Sdhb, Sdhd, Sec11c, Selenbp1, Selenof, Selenop, Serpina10, Serpina3n, Shfl, Shmt2, Slc22a1, Slc22a18, Slc39a4, Slc40a1, Slc4a4, Smpd1, Snrpel1, Sod1, Spp2, Srrm2, Stap2, Stard10,
Stmp1, Stt3b, Sub1, Sult1a1, Swi5, Tagln, Tardbp, Thada, Timm13, Tm4sf4, Tm9sf2, Tmbim6, Tmed7, Tmed9, Tmem14c, Tmem176a, Tmem205, Tmem223, Tmem256, Tmem97, Tpt1, Tram1, Trap1, Trappc1, Ttn,
Ube2l6, Ugp2, Ugt2b15, Upb1, Urah, Urod, Vkorc1, Vmp1, Vps29, Vps9d1, Vtn, Wbp1l, Wdr83os, Wfdc2, Yipf1
